Organism: Homo sapiens
Source: CM4AI KOLF21J CRISPRi Gene Perturbation Atlas, Harmonizome

Up-regulated genes (275):
AADAT, ABCG8, ACRV1, ADAM21, ADGRE5, ADH1A, AGT, AIFM3, ALDH3B1, ALX1, ANGPTL2, ANKRD55, ANKRD65, ANXA8, ARHGAP35, ARHGAP40, ARID3B, ARSH, ARSL, ATF4, ATOH7, AXDND1, BCAN, BEND4, BIN3,
BSND, C13orf46, C18orf32, C3orf49, C9orf57, CALHM1, CARD18, CASP4, CBLIF, CCDC178, CCDC190, CCNI2, CDH10, CFHR3, CGB3, CHRND, CIMAP1C, CLDN20, CLEC1A, CLEC4D, CNTFR, COL17A1, COX7B2, CREB1, CRLF2,
CXCL1, CXCR2, CYBRD1, CYP3A7, DBX2, DCDC2B, DDX43, DENND1B, DGCR6, DKC1, DNAAF6, DYNC1LI1, EBF3, ECE2, EFCAB11, ELOVL1, EPB42, ERCC5, ETNPPL, EVI2A, EXOC3L1, FAM131C, FETUB, FGF21, FGF23,
FHOD1, FXR2, FXYD2, GALNT5, GALR2, GALR3, GATAD1, GDNF, GIPC3, GIPR, GNB5, GNG13, GOLGA8K, GPANK1, GPD1L, GPI, GPR179, GPR183, GPR26, GPT, GRIN3A, GSK3B, GTF3C2, H2BC1, H2BW2,
HAO2, HBG2, HBZ, HCRT, HES4, HOXA7, HOXB2, HPX, HSPG2, IFT70A, IGF1, IHO1, IL17REL, IL1A, IL31RA, IL32, JMJD6, KCNA5, KCNE4, KLHDC8A, KLK2, KRTAP9-3, LAMB3, LATS2, LPAR5,
LTB, LY6K, LYPD5, MAB21L1, MAG, MAGED4B, MAOB, MAPK11, MEI1, MFAP5, MIDN, MINAR2, MMP12, MOGAT3, MPL, MRGPRX3, MS4A6E, MSX2, MT3, MTAP, MUC22, MYBBP1A, MYL11, MYOCOS, NBEA,
NBEAL2, NELL1, NFAM1, NHLRC1, NLRP9, NOTCH4, NPIPA3, NPIPB15, NRROS, NSG2, NTN5, NXPH3, NXPH4, OR10AG1, OR10G3, OR2A5, OR2AG2, OR4F17, OR51M1, OR9H1, P2RX1, P2RY8, PCDHGA11, PDE10A, PDE1B,
PEAR1, PENK, PGR, PHOX2A, PIK3R6, PIKFYVE, PIWIL3, PLGLB1, PNLIPRP2, POU1F1, PRDM7, PRND, PRR4, PTGFR, PTGIS, PTPRB, RAG1, RANBP3L, RAVER2, RBBP8NL, RDH8, REN, RGCC, RGS11, RIMOC1,
RIN1, RIOK2, RNF133, ROCK2, RORC, RPH3A, RUNX2, RXRA, S100A13, S100B, SACK1C, SBSN, SCAF11, SCMH1, SCPEP1, SEL1L2, SELPLG, SERPINB11, SERTM1, SKIC3, SLC25A41, SLC39A5, SLC6A7, SLC7A5, SLC9A4,
SLITRK6, SLPI, SMG1, SMIM15, SMLR1, SMN1, SNTN, SP100, SP6, SPAAR, SPAM1, SPATA3, SPDYE11, SPI1, SRP68, STARD6, TACR2, TAS2R5, TAS2R8, TECPR2, TEX13C, TLR7, TM6SF2, TMEM132E, TMEM233,
TMEM97, TMIGD1, TNFRSF10D, TP63, TPSB2, TRIML2, TRMT1, TUBAL3, TXLNB, TYRP1, UBE2L5, UBLCP1, UMOD, URB1, UTS2, VMAC, VPS26C, WFDC8, XAF1, ZBTB43, ZDHHC21, ZMYND15, ZNF212, ZNF441, ZNF501

Silenced gene: ZFHX4
